# CPC019 VCAP 6H-BRD-K07005393-10.0

Organism: Homo sapiens
Source: Enrichr library LINCS L1000 Chem Pert
Set type: genes differentially expressed after treatment with a drug or compound
Resource: https://clue.io/

Up-regulated or higher (59):
LYRM1, MNAT1, ENPP1, CDHR1, CDK2, CDC14B, ADH5, CASP10, OLFML2B, BABAM2, EDA2R, CRY2, ITPR2, AKAP13, ARL2BP, APOE, AFF1, REEP4, HLA-DRA, CBFA2T2, ERLIN1, ABL1, BATF, ASRGL1, DLGAP1,
RBCK1, C5, GRM5, PLXNA1, RRP8, BCAP29, EDEM2, TRIM13, NPAS1, CLTA, ARHGAP28, JUN, DECR2, NAXD, GRID2, HBB, PLXDC1, CD55, ARHGAP33, CACYBP, CHRDL1, CA12, GNB5, SSTR3, P2RY14,
TMEM230, NOTCH1, RBM15B, CIZ1, DSG2, CBLL1, ACSF2, APMAP, EP400

Down-regulated or lower (15):
DKC1 NR4A3 SNHG20 INO80B LMX1B RFX5 KLHL21 DDR1 TALDO1 ADRA1A CACNB2 TANC2 ARL6IP1 BSPRY IL16
